GPR87 knockdown 96h A375
Homo sapiens, Enrichr library L1000 Kinase and GPCR Perturbations

Set type: genes differentially expressed after knockdown, knockout, mutation or overexpression of the named gene
Resource: https://clue.io/

Up-regulated or higher (300):
EFNB1, NFKBIB, HNRNPH3, VEZT, DUSP12, STAP2, MID2, MAPK4, CYRIA, PRR3, RBBP6, KAT6B, CACFD1, NRXN1, RPL3, BCKDHB, RXRB, UQCC1, BRS3, SLC6A11, SAFB2, SLC5A4, AIMP1, ZNF93, LLPH,
RAD50, TEC, NPDC1, SLC1A6, TRMT61A, CD28, DGCR6L, ZNF235, PQBP1, HK2, CCDC33, ODAD2, LSM12, ARID5B, DLGAP2, LOC100507630, CXCL2, MILR1, EGR1, MYL5, ERN1, ERBB2, SHISAL1, OCLM, GRIN2A,
SLC2A8, SUZ12P1, EPCAM, CTLA4, TMEM120B, PSG1, KLHL20, MED14, RREB1, CYP2A7P1, FSCN2, MAU2, ST6GALNAC2, FOXJ2, APOBR, C2CD2, RALYL, DNAH9, TNKS, GABRG2, CCR7, SNRK, ADRB1, FEM1B, TAF6L,
TBC1D29P, GHR, RS1, PCDHGA3, LOC100507284, RGS12, SNX29, KRT33B, CARF, ZNF816, IL21, PBX2, IL1B, TARS2, CHD4, GLRA2, TSSK2, BMS1, SMR3B, COPS7A, IL1R2, CLK2, ST7L, ZER1, B4GALT1,
SLC9A2, SPAG8, SCIN, LARP7, ROBO4, GBX1, METTL8, EIF4E2, GRIK1, SPPL2B, MAP1A, USP27X, PMF1, GABRA2, TRBV10-2, QTMAN, GRK5, KIF16B, INPP5D, WSCD2, AIM2, RAB2A, GPR107, SFRP5, PLXNB2,
UTP20, DCUN1D1, ADAMTS6, TCF7L1, MAP2K2, TRIM46, JAG1, PTBP1, TCFL5, CES1, ENTREP2, TM2D1, C9ORF38, NRIP2, SMIM7, KIAA1654, PLA2G2E, ZNF253, NDUFAB1, IDUA, LYZL6, DCAKD, PEX16, TEKT2, SINHCAF,
DDX10, GPR88, DYSF, ST3GAL1, RPL37A, GNG7, GAS8-AS1, CCL1, CDK13, EIF2S3, PRPF40A, EXOSC4, CASP2, MBD1, KMT2D, OR2F2, CASP4, CSNK1G1, RNLS, KIF25-AS1, PACS1, PCDHGA1, SETBP1, C5, SLC16A7,
SMG6, TMBIM1, PCDHB13, LSM7, POLH, PCDHGA10, ZNF692, TRAF3, GPALPP1, ITPK1, TAS2R10, SATB1, HTR7, ZNF701, POU3F2, PLSCR2, ETV1, NISCH, NUDT1, CST2, ANK3, HS3ST1, PCDHB3, RO60, PUS3,
HACL2, RPS15, PRAMEF11, MSI1, ZNF355P, CST1, KRT3, CRHBP, IBA57, LILRP2, EGFR, ULK4, RPL23AP53, TEX28, KCNG1, CTSG, CACNA1E, RAB3GAP1, IBTK, SEC63, ZFTRAF1, C1orf35, DSPP, RAPGEF1, CDH4,
IL36G, PCNX2, ERCC5, TPR, AFF4, OPRK1, DLGAP4, RAB11B, ARFGEF2, IL5RA, DUSP21, CSTF3, GALNT3, SLC5A7, TTC22, PTCD1, ZNF79, WIZ, NPM3, HESX1, LRRC40, CDH7, DNAH3, MYBBP1A, MRPL35,
FLJ42627, NUP54, JPH3, SIRT1, NCSTN, BEST1, TEX13A, STXBP5L, SH3GL3, HTR1E, ICAM3, LRRC3, USP32, IBSP, TRAPPC9, MST1L, MMP26, FBXW4P1, EFR3B, NBR2, RPL19, DBF4B, SLC9A3, PRDM16, PTMS,
ZNF669, NPRL3, ANKMY1, DMBT1, MAPK8, BRCC3, MAPK13, FGF2, AICDA, GEMIN6, PMS2P3, PSG9, ATG14, GABRA4, NDNF, GRIA4, DNAAF5, IL4R, KCNQ3, PCDHGA8, SCAND2P, THPO, HBZ, SCG5, RABL6

Down-regulated or lower (300):
AAAS AASS ABL1 ACSS3 ADAM12 ADARB1 ADCK2 ADH6 AIFM1 AKR7A2 ALDH9A1 ALG6 ANPEP APLP1 ARPP19 ARSB ATP5MG B3GAT3 B3GNT1 B3GNT3 BICC1 BMPR1B C10orf88 C2CD5 CASQ1
CBR1 CCNB1 CCND3 CD1B CD1E CD3G CDC25A CDC45 CDKL5 CEBPA CENPM CENPO CENPT CEP70 CHD1L CHN1 CHRNB1 CLSTN1 COPB2 COX6A1 COX8A CPT1A CREBZF CROCCP3 CRYAB
CS CTCF CTRL CYTH4 DAG1 DAZAP2 DBNDD1 DCTN2 DHFR DHRS12 DHX8 DIABLO DLEU2 DLX4 DNAJC24 DNAJC6 DOCK5 DOLK DOT1L DSCC1 DYNLRB1 DYRK1B DYRK2 ECEL1 EDRF1
EEF1A1 EFNA2 EIF4G3 EPB41L2 EPB41L4A-DT ERI2 EXOG FABP2 FABP7 FAM30A FAM76A FASLG FBXO46 FGD2 FOXB1 FOXL1 FOXN1 FOXRED2 GDAP2 GJA3 GLRA1 GORASP1 GOT2 GP2 GP5
GPR45 GPSM3 GRID2 GSTM1 GTF2F1 GUSBP11 GYS1 H2AX HCN4 HDAC3 HGS HMCES HMGB1 HNRNPA3P1 HOXB7 HOXD1 HSD17B10 HTR2A HTR7P1 ICMT ID2B IDE IDI1 IDS IFITM3
IFNA8 IFT20 IGH IMPDH1 INS INSL4 INTS5 IQCK JAK3 JAKMIP2 JPH2 KCNK13 KDELR2 KIAA1661 KIF18A KPNA1 KRT32 KRT36 KRTAP1-3 LCMT1 LILRA1 LINC01565 LMAN2L LOC100093698 LOC100131532
LRTM1 M6PR MAP6D1 MATCAP2 METTL17 MFAP3 MGAT4A MIA2 MIA3 MIS12 MKLN1 MMP2 MNX1 MOS MPIG6B MPP2 MPPED2 MPZL1 MRPL33 MRPL49 MTMR12 MTX2 MYH8 NEK11 NKX6-1
NOL9 NPAS3 NR5A2 NT5M NTSR2 ONECUT2 OTUD3 PACSIN2 PADI4 PARVA PAX4 PCDHA6 PCNA PER2 PFDN1 PFKFB4 PGAM2 PGRMC1 PHB1 PHF8 PHGDH PHTF1 PIGQ PITX1 PKD2L1
PKMYT1 PLK3 PNPLA3 PPIA PPP1R15A PPP2R5D PREX2 PRKAG2 PRMT2 PRUNE1 PSMB6 PTGDR PTOV1 PTPN21 PUM3 PXN PYGO1 RAB4A RAB7A RAPSN RBL2 RBM12B-AS1 RBM38 RBM8A RBMY2FP
RDH11 RFC2 RGS17 RHOG RHOT2 RHOV ROS1 RPL30 RPL39 RPLP0 RPS13 RPS23 RRM2 RXFP3 SCN8A SGK2 SH3TC1 SHOC2 SHOX2 SIGLEC8 SLC19A3 SLC1A3 SLC25A14 SLC25A42 SLC26A6
SLC35B1 SLC35D2 SLC35F2 SLC9A5 SLITRK5 SMARCA2 SMCHD1 SMIM2 SMPX SPATA6L SPTA1 SRSF2 SS18L2 SSX7 STK25 TAAR3P TAS2R16 TATDN2 TECTA TFAP4 TFCP2L1 THOC5 TIAM1 TIGD6 TIMELESS
TLR3 TMCC1 TMEM109 TMEM121 TNFRSF4 TRAK2 TRIM17 TRMT13 TRPC4 TRPC7 TRPM2 TRPM6 TSSK1B TUBA1B UBE2L6 USP14 UTF1 VWF WAS WDCP WDR25 WDR82 WSB1 YIF1B ZNF318
